Gene list: CPC005 MCF7 6H-gw 5074-10.0
Species: Homo sapiens
Database: Enrichr library LINCS L1000 Chem Pert
Set type: genes differentially expressed after treatment with a drug or compound
Resource: https://clue.io/

Up-regulated or higher (10):
- AMDHD2 (amidohydrolase domain containing 2)
- BHLHE40 (basic helix-loop-helix family member e40)
- CARMIL1 (capping protein regulator and myosin 1 linker 1)
- CEP76 (centrosomal protein 76)
- CLDN7 (claudin 7)
- CPNE6 (copine 6)
- DR1 (down-regulator of transcription 1)
- EIF4ENIF1 (eukaryotic translation initiation factor 4E nuclear import factor 1)
- HDAC6 (histone deacetylase 6)
- NRG1 (neuregulin 1)

Down-regulated or lower (4):
NOTCH1, NRF1, PLXNA1, SPINK2
